Organism: Homo sapiens
Source: Enrichr library LINCS L1000 Chem Pert
Set type: genes differentially expressed after treatment with a drug or compound
Resource: https://clue.io/

Up-regulated or higher (41):
MSH6, CLU, NAXD, DCAF11, CA12, LPCAT4, CNMD, GNB5, CD40, CACYBP, EBNA1BP2, BATF, CEP72, BAX, CDC45, CASP6, DYNC1LI1, LILRB3, ALDH4A1, B9D2, ARHGAP28, COL1A1, CEP68, CFAP45, HTR5A,
NOTCH1, HNRNPA3, FFAR2, GMNN, EP400, DSG2, GPR12, MIA2, CIZ1, CBFA2T2, DLGAP1, CHRDL1, ENSA, ABL1, AOX1, CLTA

Down-regulated or lower (16):
CDC42 CD4 ANAPC5 SEC61A2 SNTB2 CD7 KNOP1 DPY19L2P2 TMEM97 LILRB3 ATP2B2 ARHGAP15 CEP135 FKBP4 CALY HRH3

Set: CPC004 VCAP 6H-bibx 1382 dihydrochloride-10.0
